Organism: Homo sapiens
Source: CM4AI KOLF21J CRISPRi Gene Perturbation Atlas, Harmonizome

Up-regulated genes (246):
IL2RA, ASCL1, MAGEB2, SLC46A3, MAP3K19, CFI, ZBTB47, FCRLB, KLK11, GTF2A1, SPAG8, SLC30A2, PARP3, DICER1, CYP3A4, ANO9, MAPK10, CCDC88B, OLIG1, CHST3, PMP2, TSPAN16, GPSM1, TPPP2, C8orf89,
FIBIN, KCNU1, C1QL2, TMPRSS7, STOML3, ZNRF1, PABIR3, GFRAL, LRIG3, SNTN, IL11, IFT43, ZNF124, SLX1A, CCDC87, ZNF215, SLC9A3, PRSS53, S100P, GPRC5A, SUGP1, CCL25, TEX19, OR9Q1, C22orf31,
CTCF, F2RL3, SLC28A1, FABP1, GLOD5, KCNIP1, KLHDC1, PPP1R27, PRR20G, CYBB, CLDN2, KNG1, HAMP, MC5R, MUC6, MANSC4, TRPC5OS, PRB2, CLDN16, CACNB3, POTEJ, MYF6, FMO1, LRRC63, P2RY11,
SLC6A4, GNRHR, PTPRC, ASPDH, AREG, C11orf97, ERMAP, MRC2, CUL2, RGSL1, CBLN3, RIPK3, MUC13, KRT72, CLEC2D, SLC39A5, DERPC, GDPD3, GBP3, DSG1, KRT83, TBX15, SPP1, CLDN9, PTP4A1,
FBLL1, TMEM175, CA2, HHLA2, CTSE, PRDM8, GJB5, CASR, VAV1, CLCA1, HLA-DPA1, GRAP2, C19orf67, NLRP3, RAB40AL, RGS4, ASGR2, TMEM200B, HFE, HTR3C, FBXW9, UFSP2, C21orf91, GDF10, FAM43A,
ABCC4, PELO, ALDH7A1, TRADD, FNDC4, BBIP1, MPHOSPH9, WNT2, HAS1, SPMIP10, CASTOR2, CELSR1, COX11, CYP4V2, ESPN, STARD6, ANXA13, USP54, GPSM3, MUSK, FAM24B, TAF7L, FGF7, CCR4, MANEAL,
PHF5A, WNT11, TMIGD1, C2CD4D, CMAS, SLC17A3, BMF, SMIM43, ADRA2A, IGIP, AKR1D1, TNNC2, SMCO4, MAB21L1, GNAT2, TAF5L, RNF125, SOHLH1, HES4, CNTN6, FOXI2, RGPD4, NPFFR1, CST11, PLXNA4,
SERPINB3, PODN, PRG4, TNFRSF18, INSIG1, B4GALNT2, NLRP14, ADGRG7, SMR3B, FANCD2, NEU4, OTC, SH2B3, ZNF610, ATOH8, ACOD1, FAM135B, ZNF831, VSIR, CEACAM5, HEBP2, RGS21, ZCCHC12, TCEAL3, PALS1,
FHL5, LRRC10B, RHOXF2, ZNF534, SMLR1, RTL5, PLIN4, PLA2G4E, DNASE1L2, ECM1, TMEM190, PRSS54, CCDC160, FER1L6, ENTPD3, LRRK2, ENTPD8, LRRIQ4, PSKH2, CD33, DMTN, LCN15, SRL, ARF3, PTGDR2,
HECTD2, CFAP184, SLURP2, SHISA8, TBC1D32, PRRX2, TCF23, RNF19A, CEP170, PKIA, S100A4, CLEC2L, PNLIPRP2, ATR, SLC10A5, TMEM63C, PLK1, SYT5, STRN, RPEL1, ZNF79

Silenced gene: TXK
